Gene set: Genes Changed In Corticostriatal Projection Neurons Of R6/2 Vs WT PMID32681824
Species: Mus musculus
Database: Enrichr library HDSigDB Mouse 2021
Study: PMID:32681824
Set type: gene signatures collected for Huntington's disease research
Resource: https://www.hdinhd.org/

Genes (1409):
Polr2a, Otud4, Dmxl2, Prmt3, Six4, Ephx4, Hpca, Rpl3, Arhgap26, Cited2, Arl4d, Pcsk2, Elapor2, Numb, Ppp6r1, Cacna2d3, Ckb, Slc16a7, Snx9, Atad2, Penk, Gfra2, Magi2, Coq10b, Ern2,
Zc3hav1, Lrrc10b, Extl1, Aldh1l1, Mef2c, Stx16, Traf3, Camta1, Ctsb, Pip5k1c, Rhob, Kcna1, Rpl23, Emp1, Hspb6, Gspt2, Cntnap2, Dis3l, Pcsk1, Gsg1l, Scamp2, Dgke, Bid, Egr1, Spred1,
Acot7, Umad1, Pip4k2c, Cdk5r1, Cbx4, Spty2d1, Ttyh3, Tagln3, Zfyve28, Rnf227, Kctd4, Pex5l, Ptpn4, Rap2b, Serf2, Reps1, Htr1a, Srsf12, Mtpn, Arpc3, Cracdl, Ldlr, Clip4, Cpne1, Syngr3,
Btbd1, Ramp1, Stmn4, Ccdc71l, Rmdn2, Herc3, Fancd2, Cdk19, Chchd2, Tmem132d, Cdk2ap1rt, Ythdc2, Gabbr2, Dcp2, Stx1a, Endod1, Bag1, Sh3bgrl3, Lss, Mdfic2, Sumo3, Rgs16, Rars2, Arhgap10, Vamp1,
Smim10l1, Arpin, Ggnbp1, Cckbr, Slc24a3, Coq3, Marcksl1, Hibadh, Tlcd3b, Fut9, Tia1, Cnot6, Rspo2, Bcan, Mapkapk2, Fhad1, Cd99l2, Hmgb3, Dclk1, Hic2, Fgf1, Tbpl1, Mrm3, Slc39a10, Swi5,
Wnt9a, Ctsd, Rasd2, Jun, Htr2a, Inpp4a, Pex10, Gas7, Fzd3, Rab3c, Prdx1, Kcnn2, Top2b, mt-Co3, Ppp1r1b, Fmr1, Mtfp1, Atf4, Trappc12, Ddit4l, Rad50, Gabra1, Dynll2, Stard8, Jph4,
Abcd3, Scai, Ly6e, Nfatc2, Mctp1, Atp2b2, mt-Nd2, Slc30a2, Arhgef25, Lonrf2, Nlk, Shank1, Tanc2, Prr11, Abhd14b, Bcas2, Mast3, Prepl, Nav3, Scn1b, Fstl4, Kcns1, Cadps2, Agap2, Unk,
Snhg11, Pcdh7, Gpr88, Grn, Trim8, Nfya, Tpgs2, Tmem191, Rspo1, Rap2a, Acap3, Fhl1, Rflnb, Rnf145, Zdhhc9, Zbtb18, Ptprg, Plagl2, Osbpl1a, Sfxn1, Tamalin, Arfgef3, Aplp1, Egln2, Dlg1,
Cplx2, Nbas, Cdh20, Pcf11, Chn1, Cabp1, Nr4a3, Wdr48, Wdr6, Rexo4, Peg3, G2e3, Ak5, Ubtf, Lypd1, Kcna2, Paqr9, Rapgef5, Trafd1, Smad3, Emc10, Kdm5c, Nucb1, Dbp, Ctps2,
Luc7l3, Itpka, Lap3, Tsnax, Yeats2, Rasl11b, Pcdhb19, Hs6st3, Kctd6, Chrnb2, Ankrd33b, Xylt1, Nectin3, Efr3a, Ing5, Med16, Ryr2, Msrb2, Trappc5, Cstb, Psd2, Aurkc, Hras, Fus, Mmd,
Mmp17, Nphp4, Rab27b, Arpp21, Pcdhga5, Snrpn, Prc1, Kbtbd11, Ppp1cc, Cpne8, Hp1bp3, Nat8l, mt-Co1, Psd3, Kcnh7, Auts2, Prmt8, Zmat2, Ttc9b, Kcnc3, Trhde, mt-Atp6, Asl, Snx4, Psmb5,
Lynx1, Epop, Hmgcr, Tal1, Matn2, Ackr3, Dgkz, Necab3, Spata2l, Syde1, Chdh, Net1, Rims1, Lin28b, Hcfc2, Abcc5, Ankrd34a, Nol4, Pitpnm2, Cpne9, Spred3, Ahnak, Rtn4r, Arhgef26, Slc17a7,
Fgf9, Mapk6, Paip2, Inhba, Cdkl5, Stam, S100a6, Rasgrp1, Cyfip2, Pygo1, Prpf19, Phlda3, Lrrc41, B2m, Fbxw5, Kctd1, Asb11, Rcc1, St3gal1, Catsperz, Klhl23, Mapk9, Padi2, H4c14, Tafa1,
Ubp1, Mat2b, Adamts1, Fosl2, Map9, Coro1a, Slc25a38, Ahi1, Wnt4, Sema7a, Plekho1, Ccar1, Ntrk3, Nxf1, Dusp1, Ephb6, Trim37, Whrn, Fggy, Psmd4, Adora1, Mrpl10, Gabrd, Rassf3, Map3k5,
Slc25a25, Nr1d1, Rpl10a, Slain1, Nsun6, Per1, Exph5, Grm3, Ccdc3, Sestd1, Tenm3, Wdr20, Arhgap33, Calb1, Ipo5, Erc2, Rspo3, Npas4, Golga7b, Bace2, Rsad1, Ier5, Oga, Dlgap1, Rbm5,
Actn4, Tfrc, Nptx2, Mtrr, Gap43, Vps35l, Maml2, Cdk17, Ewsr1, Pak6, Dock3, Cdc42se2, Herc6, Fam163b, Abr, Rmi1, Acin1, Slc38a9, Vamp2, Stard4, Pdzrn3, Dusp14, Plk2, Capn10, Vegfa,
Pdpk1, Chrm1, Usp12, Acsl3, Stx1b, Sowahb, Acvr1c, Gadd45b, Dok4, Lgals8, Stk24, Arpc4, Zbtb7c, Clu, Jcad, Gab2, Gcsh, Camk2b, Azin1, Gcnt4, Foxk2, Atxn1, Lgi2, Syn2, Nr3c1,
Fgf12, mt-Atp8, Arap2, Arl5b, Calm2, Galnt17, Krit1, Bhlhe40, Lratd1, R3hdm1, Dock4, Bbs7, Gdpd5, Diras1, Itpr1, Cdhr1, Ubap2l, Dhx29, Slc8a2, Lmo2, Inf2, Rnf169, Aspm, Pvalb, Pde1a,
Prkca, Tmod2, Ctxn1, Bhlhe41, Cpne5, Cacnb3, Dusp3, Gpr26, Cdc27, Macroh2a1, Gucy1a1, Hebp2, Unc119, Hrk, Eif3l, Atp6ap1, Enc1, Tmem255a, Septin8, Homer1, E2f1, Acvr1b, Pip4k2b, Nnat, Ankfy1,
Ltbp4, Tspan5, Ubash3b, Tspan3, Rab9b, Acyp1, Pcdhgc3, Samd14, Megf9, Slc30a3, mt-Nd3, Pdia3, Lamp1, Cdkn1a, Wasf1, Baalc, Rgs19, Ube2v2, Xrcc3, Rara, mt-Nd1, Tmem215, Rps6ka3, Atp2a2, Klhl24,
Kcnab1, Nrip3, Syt12, Rnasek, Axin2, Dusp18, Rbm38, Hsf1, Xpa, Phc1, Pdp1, Rnf144a, Pde7b, Sbf1, Tcap, Laptm4a, Fam131a, Phtf2, Arpp19, Clasp2, Rxra, Inpp5e, Fat3, Slc2a9, C1ql3,
U2surp, Cdh18, Tcerg1, Ppp3r1, Sstr2, Nhsl1, Pde3a, Grm4, Cops7b, Arsb, Cst3, Trim56, Arf4, Gpbp1, Pcmtd1, Tshz1, Pfkl, Terf2ip, Taf15, Neurod2, Cbr1, Camkk2, Tmem132a, Ext1, Hmgcs1,
Sec23b, Cacnb4, Sytl2, Rin1, Ift22, Dkk3, Mdga2, Ywhah, Srrt, Rpl7, Rbm28, Idi1-ps1, S100b, Cacng7, Hmgn5, Pgbd1, Pkp2, Med9, Sgpp2, Tmem170b, Pik3r1, Mnt, Dipk1b, Cgref1, Aig1,
Mfn2, Atp13a1, Stac2, Rasal2, Map1a, Pdxdc1, Nppc, Ddo, Cct2, Pin1rt1, Serpini1, Nr4a1, Arhgef3, Tmem121b, Kcnh5, Garnl3, Madd, Fcgr2b, Ttll12, Sgtb, Rpl7a, Prdm12, Lrrc32, Cry2, Hey1,
Eif2ak2, Txndc15, Ttll11, Slc29a2, Trmt2b, Afap1l2, Slit2, C1qc, Slc24a2, St6galnac3, Hunk, Rasgef1c, Tifa, Gpr158, Mecp2, Fam81a, Sulf2, Mast1, Rbbp7, Znfx1, Rcan3, Pcdhb3, Septin5, Arhgap18, Phyhip,
Mapk10, Brd4, Pcdhga10, Mpp2, Lpcat4, Atf6, Dzank1, Lin7b, Lpgat1, Tmem38a, Tbl1xr1, Brinp1, Rprml, Stip1, Rab30, Ino80c, Rasl10a, Iqsec2, Gnai2, Lrrc20, Pcdh17, Brk1, Rgs20, Zcchc7, Sec24b,
Galntl6, Ldhd, Pcbd1, Ivns1abp, Slc2a3, Trnau1ap, Cck, Dera, Jmjd6, Etv1, Gpr153, Pou6f2, Spcs3, Fxyd7, Bnip3, Cd47, Glul, Kcnk6, Ccnd3, Cabyr, Crim1, Cyp26b1, Ctsa, Tmod1, Irf2bp2,
Krt12, Ddx19b, Epha10, Rdx, Slc37a2, Sfrp1, Prune2, Srsf5, Adarb1, Lonrf1, Ncoa2, Trim9, Frmd6, Cybrd1, Dock7, Efhd2, Hfe, Susd4, Kalrn, Stub1, Pde8b, Diras2, Ppm1g, Cux2, Ccnt1,
Mef2d, Bag2, Rab40b, Cnpy4, Mrtfa, Ing2, Scube1, Gng4, Tmem91, Tyms, Sertm1, Fbxo4, Ndufa1, Sptan1, Rbfox1, Nipa1, Hsdl2, Mapk1, Psap, Fbxo41, Grina, Fkbp1a, Rapgefl1, Vxn, St3gal5,
Pitpnm1, Cacng3, Nek6, Rnd3, Lzts3, Nudt3, Tuba4a, Atp6v1d, Fhit, Arhgap32, Dlg4, Hlf, Ppp1r7, Camk2n1, Pitpnc1, Ero1b, Tmem132b, Pcdha4b, Pradc1, Nfic, Sfmbt1, Dnajc21, Epha4, Kcnma1, Prpf38b,
Eef1a2, Tnik, Abl1, Pacsin3, Pabpc1l, Alox12b, Ripor1, Btaf1, Rfc5, Fdft1, Tctn1, Wfs1, Acot1, Lamtor5, Elmo1, Syne1, Cnksr2, Ddx6, Pstpip2, Mapk4, Pcdh10, Anks1b, Homer2, Negr1, Opcml,
Hopx, Arl16, Col23a1, mt-Nd6, Cdk5r2, Ncoa1, Terf1, Tyro3, Exosc1, Kcnh1, H3c13, Igfbp5, Nr1d2, Slc25a36, Kif3c, Kdm7a, Rmnd5a, Galnt13, Tef, Tmem64, Chl1, Timm22, Stxbp6, Zbtb7a, Pde4dip,
Tiparp, Calm3, Ttc39b, Grid2, Atp1a1, Mapre3, Myl4, Gpm6b, Cks2, Vsig2, Ddn, Lmtk2, Pou4f1, Sec11c, Igfn1, Zbtb44, Adgra3, Sec22b, Phlda1, Dner, Fam43a, Apbb1, Sec14l1, Dst, Emb,
Nrn1, Rgs2, Kcnq3, Ndc1, Zcchc12, Psmb1, Kcnj9, Lrrk2, Hdac5, Utp15, Acap2, Sowaha, Cd34, Lrfn3, Phactr1, Disp2, Cdkn1c, Abhd2, Cxxc5, Purb, Il1r1, Naa40, Iscu, Bbx, Ttl,
Gpd1, Nfix, Cbr4, Hpcal1, Ldlrad4, Sort1, Heatr1, Pabpn1, Abcb10, Cope, Adra1b, Asph, Rbmx, Kcnip3, Sema4a, Rab11fip4, Mylk3, Sox8, Hs2st1, Stk32c, Btbd3, Camta2, Rsph4a, Thsd7a, Flrt2,
Nap1l1, Akap6, Kcnk2, Osbp2, Rtn4rl2, Zfas1, Gapdhrt2, Pdyn, Ypel2, Snap25, Phospho1, Syngap1, Ppp3cb, mt-Nd5, Cap2, Fth1, Cux1, Nrgn, Rgs4, Calhm2, Stat1, Kctd13, Cfap184, Rorb, Myrip,
Slc4a10, Fxr2, Syt7, Dpy19l1, Armc2, Nsun3, Med25, Mylk4, Msl1, L1cam, Egr3, Arid1b, Eml2, Ascc1, Pnisr, Unc5a, Phf14, Lin7c, Wipf3, Sbno1, Slc41a3, Sipa1l3, Cd6, Ppp1r1a, Palb2,
Gpn3, Hecw2, Hipk4, Ctsl, Iqsec3, Mapk11, Abca2, Rsrp1, Usp16, Pde1b, Isoc1, Tubb3, Myh7, Gramd1b, Rnf144b, Trib1, Camk2g, Morn2, Myt1l, Slc31a2, Mical2, Gprasp2, Rasgrf2, Abi3bp, Ppp2r2c,
Snrpd3, Tmem198, Fbxo3, Elavl4, Arhgef7, Smim13, Nos1ap, Eno1b, Rell1, Itgav, Snx6, Scn4b, Adarb2, Kcnc1, Sympk, Plcb4, Impact, Ppargc1b, Ccn3, Edf1, Mib1, Sorbs2, Xrcc2, Hnrnpc, Tle5,
Nr4a2, Ptpn3, Krt1, Wasl, Ciart, Ubc, Phf2, Spry2, Igfbp7, Trnp1, Thsd4, Chd4, Fam174a, Rps14, Pigz, Arf3, Psmb8, Igsf9b, Rgs7bp, Mocs1, Foxo1, Strip2, Hdac9, Plekhb1, Camk4,
Trpv6, Kcnab3, Ptprt, Bex1, Arhgap12, Ybx3, Rgs13, Zbtb4, Plcb1, Pkd2, Cacnb1, Mb21d2, Grin2a, Mmd2, Plcxd2, Fbxo32, Rock2, Lemd1, Galnt9, Ift122, Nudt21, Cd200, Grin2b, Bnip2, Ctnnd1,
Dync1i1, Crip2, Enpp2, Tspyl4, Npr2, Grm2, Gclm, Hrh3, Mak, Ctnna2, Ssr3, Bok, Ppp3ca, Egr2, Rab2b, Ppt1, Mthfd1l, Akap5, Usp2, Ano3, Snx14, Lsm11, Ccno, Plxna4, Cyb5r1,
Arnt2, Prrt2, mt-Co2, Fbxl19, Arhgef15, Mta3, Naa50, Adcy1, Efna3, Ogdh, Cbx2, Tox2, Pafah2, Kif5c, Rimbp2, Ank2, Rab6b, Tomm34, Clcn6, Capns1, Rgs8, Cmpk1, Pak1, Ep300, Ndrg3,
Atp2b1, Septin7, Unc13a, Cpne6, Serpinb8, Tcf4, Flot1, Gmfb, Dusp7, Enox1, Pgghg, Nab2, Kcnb1, Ift20, Stmn1, Kcnip2, Crebzf, Prnp, Lrrc55, Med1, Trib2, Btf3l4, Lman2, Phf1, Taok1,
Afmid, Macir, Dnajb5, Inka2, Sqle, Fxr1, Eef1a1, Vstm2l, Aldh9a1, Mtr, Rtn4, Tlcd4, Rsad2, Taf6, Bbs1, Lrrc4, Dmp1, Eno2, Flad1, Tmsb10, Grk5, Cox7c, Kcnq5, Ttc7b, Camk1d,
Plag1, Skil, Asap1, Pgrmc1, Ntm, Gad2, Napb, Foxo6, Fkbp14, Klf3, Pi4ka, Adh5, Nptxr, Rnf152, Rps6, Lrp3, Dusp6, Washc5, Dab2ip, Olfm1, Asf1b, Nrep, Vopp1, Syp, Ip6k1,
Spaca6, Rap1gap2, Zwint, Dlgap2, Srebf2, Gins2, Scmh1, Gosr1, Snca, Rasgef1b, Npnt, mt-Cytb, Ttll7, Prr36, Mapk3, Ptn, Myh10, Arhgef9, Lmo4, Me1, Mxra7, Arhgap42, Atat1, Mchr1, Nyap2,
Prps2, Ier5l, Fscn1, Jsrp1, Map3k4, Utrn, Plk3, Fn3k, P4ha3, Efcab6, Adam19, Lrpap1, Lin7a, Dnah1, Kat14, Triobp, Ptms, Slc23a2, Paics, Ldha, Tmem178b, Otop2, Irf9, Syngr2, Tmem44,
Celf5, Kcnv1, Wwc1, Atxn7l3b, Foxg1, Tmem65, Dagla, Cdc123, Slpi, Tonsl, Cbln4, Arc, Nbdy, Klf10, Fancg, Htt, Fbxw7, Zbtb16, Cdc45, Tacc1, Prkce, Ankrd63, Strbp, Tspyl5, Stmn2,
Fubp3, Chmp2a, Prkcb, Letm1, Lasp1, Hivep2, Fam3c, Pmepa1, Dip2b, Qtman, Caln1, Vma22, Rph3a, Klf9, Gpcpd1, Mlf2, Samd8, Csrp1, mt-Nd4l, Camk1g, Selenow, Pura, Inppl1, Map3k20, Mdga1,
Tppp, Zdhhc8, Zcchc3, Irak4, Prss22, Nlrc5, Pak5, Slc35f1, Lamp5, mt-Nd4, Ncald, Ptma, Stab2, Mgll, Calm1, Cd81, Dpysl5, Camk2a, Rgs7, Zfand5, Ablim2, Copg1, Nuak1, Rcan2, Hnrnpdl,
Slitrk1, Dus2, Hdac11, Tnnc1, Setd6, Cct3, Usp11, Zmat4, Pcp4, Lingo1, Rbm25, Ncoa4, Abi2, Rnpep, Dcaf7, Ppme1, Srpk1, Nwd2, Sh3kbp1, Bhlha15, Gemin5, Ppm1k, Prkar2b, Casd1, Psd,
Bicra, Nova1, Nicn1, Slc39a6, Phf13, Gad1, Nexn, Vbp1, Ngef, Atg7, Rab1a, Lamp2, Rb1cc1, Smg7, Nectin1, Foxo3, Akt2, Myo1b, Tbc1d30, Nfyc, Crtc2, Nup93, Nrip1, Plce1, Cinp,
Onecut2, Ddit4, Vegfb, Fam131b, Cc2d2a, Ncor1, Susd2, Etv5, Cpeb4, Cnr1, Pcid2, Rnpepl1, Rora, Zbtb20, Lingo4, Nek7, Foxp1, Irak1, Actr1b, Gucy1a2, Ndst3, Tfcp2l1, Tas1r3, Jph1, Mmp15,
Dgkh, Hipk3, F2r, Rbfox3, Ccdc186, Bloc1s1, Ptprn, Sv2b, Crym, Frat2, Prex1, Rasa3, Chga, Myo5a, Ampd2, Fgf14, Slc4a4, Cyb561d2, Hkdc1, Ccdc85a, Sys1, Cbln2, Sostdc1, Gria3, Dennd11,
Aff3, Insig1, Kcnh3, Tnfrsf21, Dkkl1, Abhd4, Cdc40, Pamr1, Sst, Cbx6, Zmynd8, Sox11, Srcin1, Smim7, Ephb3, Erf, Cables1, Pim3, Copz2, Rnf39, Pcdhga4, Ncdn, Kcng1, Midn, Gda,
Dpp9, Pgm2l1, Aifm3, Nrxn3, Oxr1, Igfbp4, Dpp8, Krt222, Mark2
